Organism: Homo sapiens
Source: Enrichr library LINCS L1000 Chem Pert
Set type: genes differentially expressed after treatment with a drug or compound
Resource: https://clue.io/

Up-regulated or higher (57):
DNAI2, ARPC2, ALOX5AP, APEH, GPC1, NRP1, AMACR, GFAP, PYY, GBE1, GNL3L, LOC100170939, HNRNPL, CAPN10, RNF34, NTRK2, SLC27A3, ATG9A, CYP3A43, AVEN, LOX, SH3BP5, BNIP3L, ARID1A, CREB3L1,
APOE, DDX31, ALPK1, TMEM63A, GGCX, HNRNPA3, CHD8, PDE4DIP, C1orf56, BFSP2, NALF2, XPO7, DDB2, EI24, MIR9-1HG, GYG2, DNAJC24, PGGT1B, CCND3, FAM234B, ERBB3, JUN, ARHGEF7, DERA, CALM1,
BCLAF1, ATP9A, GREM2, MRPL24, HCG4B, CCHCR1, CDC25B

Down-regulated or lower (50):
LHFPL6 CRBN GCH1 NENF RNH1 SMYD3 EML3 CADM4 ITSN1 C2CD2 IQCH IL6ST IARS2 ZFAND5 KLHL21 CSRP1 ACTL7A PPIB ICAM3 ZNF10 CHIC2 PTPN13 SQSTM1 CAPN9 STAT5B
ADGRV1 COA1 PPID GLP2R PPIC IPO13 NPAS2 PRR5 IL27RA ABCC6 ZNHIT2 BZW1 APLP1 ABCD3 ATP6V1D ARL3 TBC1D16 HSPH1 APLNR ATP5MJ SNHG20 COL2A1 CCL22 ABR CHRNG

Gene set: CPC017 HEPG2 6H-roscovitine-10.0
